Gene list: BRD-K83391808
Species: Homo sapiens
Database: Harmonizome dataset LINCS L1000 CMAP Chemical Perturbation Consensus Signatures
Set type: small molecule perturbation
Association: gene-small molecule associations by differential expression of gene following small molecule perturbation
Measurement: gene expression by L1000 assay

Decreased expression (1):
RPS6
